Set: WRAP53
Species: Homo sapiens
Database: Harmonizome dataset CM4AI KOLF21J CRISPRi Gene Perturbation Atlas
Description: WD repeat containing, antisense to TP53. This gene encodes an essential component of the telomerase holoenzyme complex, a ribonucleoprotein complex required for telomere synthesis. This protein is enriched in Cajal bodies, nuclear sites of RNP processing that are important for telomerase function. It interacts with dyskerin, TERT and TERC, other components of active telomerase, and with small Cajal body RNAs (scaRNAs), which are involved in modifying splicing RNAs. This mRNA also functions as a p53 antisense transcript, that regulates endogenous p53 mRNA levels and further induction of p53 protein by targeting the 5' untranslated region of p53 mRNA. Alternatively spliced transcript variants which differ only in the 5' UTR have been found for this gene. [provided by RefSeq, Mar 2011] (NCBI Entrez Gene Database, 55135)
Set type: gene perturbation
Association: gene-gene perturbation associations by differential expression of gene A following perturbation of gene B
Measurement: gene expression by RNA-seq

Increased expression (212):
CCDC32, VPS37D, VWF, PAX7, PLLP, VASH1, NDNF, FAM78A, PTPRC, ACVR1C, DUOX1, TULP2, MMRN2, LINC02560, SLCO1B1, DUSP2, PHOSPHO2, PAPPA2, SLC4A9, IDUA, NUDT17, STOML1, PEX26, STPG3, GLUD2,
CALHM5, PDIA2, ISM1, BTK, LRRTM1, SERPINA10, SCN2A, CHRNG, SLC6A1, GFRA3, PHETA2, CPB2, NALCN, PTGER3, OXTR, YY2, POSTN, ARSA, ZFTRAF1, MOGAT3, GYPE, EML5, TRIL, H2BC13, FFAR4,
LMO1, OR2AG1, APLN, FSD2, TMEM72, ILRUN, DOK2, IMPG1, CD72, PRDM6, GPRASP3, NPIPB6, NPIPB7, CFAP119, ANO3, RSPH4A, SMLR1, SEPTIN4, ALPG, FYB1, CARMIL2, FCSK, TNNC1, FIMP1, PDF,
C6, CASP10, NAPSA, ZNF517, CFAP210, ZNF853, FER1L6, HRH3, C19orf73, ENPP4, PDE6G, SOX21, ZNF436, ACOT4, GJD2, OAF, MYH13, TFEB, ADGRG1, ZNF575, MSX1, AMBP, EQTN, B3GNT4, IER5L,
IFT70B, MAB21L1, CSRNP1, SERPINA5, IL1B, DRC3, TGFB1I1, PCDHA13, CTXN2, KLF9, DGCR6, KLHL10, RAMACL, LOC124906010, UFSP1, APOF, NPPA, CCDC154, PNMA8C, CXCR2, ITGA10, CXCL13, MAGEL2, SPMIP7, FAM76A,
TM4SF19, TMC5, TTC29, PSMB9, GOLGA8K, LY6G6C, SLA, C1orf105, MESP1, IGSF6, TSLIG3C, SDR42E2, DAW1, SLC38A3, LHX8, CDH22, LDLRAD3, ART3, SPDYE10, KCNH6, SLC39A13, MEIOB, NPEPPS, OXER1, CPLX1,
IL17C, NLRP3, C5orf47, OR7A17, CPLX3, WNK4, HBEGF, ALDH1A1, RUMY1, HRK, SNAI2, CHRNA10, CDCP2, MMP19, ROM1, HHIPL2, GALNT15, PIK3R5, TMEM81, DIO2, SLC6A12, PARP15, CLCNKB, CCDC192, PPP1R36,
CHP2, CYP3A43, TMPRSS12, BMP5, AGBL4, ARHGEF28, TULP1, BAG6, CDS2, OSBPL7, ELMOD1, DEF6, CRTC2, OR2H2, SYBU, PLXNA3, OSTM1, SLC25A43, RABL3, PRSS53, SELENOP, EFCAB10, RGS14, PDIA6, NALF1,
RIPK2, AFF1, CNGB3, ZNF584, TMEM154, GANAB, ARHGEF37, POU5F1, CNTRL, ITSN1, RBMS1, TDRP

Decreased expression (94):
- GLIS2 (GLIS family zinc finger 2)
- EIF2B4 (eukaryotic translation initiation factor 2B subunit delta)
- PGBD1 (piggyBac transposable element derived 1)
- DDIT4L (DNA damage inducible transcript 4 like)
- CAPN13 (calpain 13)
- CEACAM1 (CEA cell adhesion molecule 1)
- LYSMD2 (LysM domain containing 2)
- MPZ (myelin protein zero)
- IRF2BP1 (interferon regulatory factor 2 binding protein 1)
- KLF11 (KLF transcription factor 11)
- ZNF311 (zinc finger protein 311)
- FRMPD2 (FERM and PDZ domain containing 2)
- SPR (sepiapterin reductase)
- RAB23 (RAB23, member RAS oncogene family)
- UBE2F (ubiquitin conjugating enzyme E2 F (putative))
- ZNF805 (zinc finger protein 805)
- RBP7 (retinol binding protein 7)
- ENG (endoglin)
- VEGFC (vascular endothelial growth factor C)
- PROB1 (proline rich basic protein 1)
- HSF5 (heat shock transcription factor 5)
- APOBEC3D (apolipoprotein B mRNA editing enzyme catalytic subunit 3D)
- SCUBE3 (signal peptide, CUB domain and EGF like domain containing 3)
- SMIM18 (small integral membrane protein 18)
- ZC3H12A (zinc finger CCCH-type containing 12A)
- TRABD2A (TraB domain containing 2A)
- ANO7 (anoctamin 7)
- NBPF20 (NBPF member 20)
- NXNL2 (nucleoredoxin like 2)
- TBKBP1 (TBK1 binding protein 1)
- EEF1AKMT3 (EEF1A lysine methyltransferase 3)
- RSPH14 (radial spoke head 14 homolog)
- H2BC17 (H2B clustered histone 17)
- S1PR5 (sphingosine-1-phosphate receptor 5)
- PPP1R42 (protein phosphatase 1 regulatory subunit 42)
- PLAC1 (placenta associated 1)
- POPDC1 (popeye domain cAMP effector 1)
- LIPE (lipase E, hormone sensitive type)
- ZFYVE1 (zinc finger FYVE-type containing 1)
- HACL2 (2-hydroxyacyl-CoA lyase 2)
- C17orf67 (chromosome 17 open reading frame 67)
- TRIP13 (thyroid hormone receptor interactor 13)
- SULT4A1 (sulfotransferase family 4A member 1)
- NUDT12 (nudix hydrolase 12)
- SPIRE2 (spire type actin nucleation factor 2)
- CDYL2 (chromodomain Y like 2)
- GLYATL1 (glycine-N-acyltransferase like 1)
- TSHZ2 (teashirt zinc finger homeobox 2)
- RLF (RLF zinc finger)
- CCDC137 (coiled-coil domain containing 137)
- SAPCD2 (suppressor APC domain containing 2)
- SPATA33 (spermatogenesis associated 33)
- VPS41 (VPS41 subunit of HOPS complex)
- SYS1 (SYS1 golgi trafficking protein)
- GTF3A (general transcription factor IIIA)
- SMAD4 (SMAD family member 4)
- NCAPG (non-SMC condensin I complex subunit G)
- DAG1 (dystroglycan 1)
- TOP1MT (DNA topoisomerase I mitochondrial)
- MRPL44 (mitochondrial ribosomal protein L44)
- DENR (density regulated re-initiation and release factor)
- BRIX1 (biogenesis of ribosomes BRX1)
- SLC43A2 (solute carrier family 43 member 2)
- LITAF (lipopolysaccharide induced TNF factor)
- DENND2C (DENN domain containing 2C)
- EYS (EGF-like photoreceptor maintenance factor)
- COG8 (component of oligomeric golgi complex 8)
- GRIK2 (glutamate ionotropic receptor kainate type subunit 2)
- GOLM2 (golgi membrane protein 2)
- SRSF2 (serine and arginine rich splicing factor 2)
- MORN2 (MORN repeat containing 2)
- PWWP2B (PWWP domain containing 2B)
- CNPY3 (canopy FGF signaling regulator 3)
- PARP11 (poly(ADP-ribose) polymerase family member 11)
- ABHD12B (abhydrolase domain containing 12B)
- AOX1 (aldehyde oxidase 1)
- JMJD7 (jumonji domain containing 7)
- LIG4 (DNA ligase 4)
- WFDC10B (WAP four-disulfide core domain 10B)
- UQCC3 (ubiquinol-cytochrome c reductase complex assembly factor 3)
- ARHGEF19 (Rho guanine nucleotide exchange factor 19)
- GRIK1 (glutamate ionotropic receptor kainate type subunit 1)
- RNF139 (ring finger protein 139)
- GUCY1A2 (guanylate cyclase 1 soluble subunit alpha 2)
- TPM4 (tropomyosin 4)
- HSP90AB1 (heat shock protein 90 alpha family class B member 1)
- PLEKHG3 (pleckstrin homology and RhoGEF domain containing G3)
- NOMO2 (NODAL modulator 2)
- ZNF48 (zinc finger protein 48)
- CDKN1C (cyclin dependent kinase inhibitor 1C)
- CETN3 (centrin 3)
- RABGAP1 (RAB GTPase activating protein 1)
- EIF3K (eukaryotic translation initiation factor 3 subunit K)
- USP46 (ubiquitin specific peptidase 46)
